# Pasireotide (acetate)_NCI-H1573

Organism: Homo sapiens
Source: Harmonizome dataset Tahoe Therapeutics Tahoe 100M Perturbation Atlas
Set type: drug perturbation
Association: gene-drug perturbation associations by differential expression of gene following drug perturbation
Measurement: gene expression by RNA-seq

Pasireotide (acetate) perturbation in NCI-H1573 cell line (Tahoe Therapeutics)

Increased expression (100):
- GRAMD1B (GRAM domain containing 1B)
- THSD4 (thrombospondin type 1 domain containing 4)
- MT2A (metallothionein 2A)
- LAMC2 (laminin subunit gamma 2)
- GAPDH (glyceraldehyde-3-phosphate dehydrogenase)
- SLTM (SAFB like transcription modulator)
- LMO7 (LIM domain 7)
- MCL1 (MCL1 apoptosis regulator, BCL2 family member)
- AKAP12 (A-kinase anchoring protein 12)
- AREG (amphiregulin)
- LAMA4 (laminin subunit alpha 4)
- CEMIP (cell migration inducing hyaluronidase 1)
- STC1 (stanniocalcin 1)
- SEMA3C (semaphorin 3C)
- PITPNC1 (phosphatidylinositol transfer protein cytoplasmic 1)
- SAMD4A (sterile alpha motif domain containing 4A)
- ITGA2 (integrin subunit alpha 2)
- BCAR3 (BCAR3 adaptor protein, NSP family member)
- ELL2 (elongation factor for RNA polymerase II 2)
- DOCK5 (dedicator of cytokinesis 5)
- AHNAK (AHNAK nucleoprotein)
- HSPA8 (heat shock protein family A (Hsp70) member 8)
- CXCL8 (C-X-C motif chemokine ligand 8)
- SMYD3 (SET and MYND domain containing 3)
- BZW1 (basic leucine zipper and W2 domains 1)
- HSP90AA1 (heat shock protein 90 alpha family class A member 1)
- OSMR (oncostatin M receptor)
- MT1X (metallothionein 1X)
- TPM3 (tropomyosin 3)
- RPS6 (ribosomal protein S6)
- LAMB3 (laminin subunit beta 3)
- GPRC5A (G protein-coupled receptor class C group 5 member A)
- ETS1 (ETS proto-oncogene 1, transcription factor)
- LGALS12 (galectin 12)
- ATP2B1 (ATPase plasma membrane Ca2+ transporting 1)
- ITGB1 (integrin subunit beta 1)
- NSUN6 (NOP2/Sun RNA methyltransferase 6)
- NR4A3 (nuclear receptor subfamily 4 group A member 3)
- DOCK1 (dedicator of cytokinesis 1)
- ERRFI1 (ERBB receptor feedback inhibitor 1)
- DOCK4 (dedicator of cytokinesis 4)
- PM20D1 (peptidase M20 domain containing 1)
- YBX3 (Y-box binding protein 3)
- ABL2 (ABL proto-oncogene 2, non-receptor tyrosine kinase)
- NTSR1 (neurotensin receptor 1)
- BMAL2 (basic helix-loop-helix ARNT like 2)
- BPTF (bromodomain PHD finger transcription factor)
- MAML3 (mastermind like transcriptional coactivator 3)
- RPS12 (ribosomal protein S12)
- PPP1R15A (protein phosphatase 1 regulatory subunit 15A)
- MYH9 (myosin heavy chain 9)
- SYAP1 (synapse associated protein 1)
- ANKRD11 (ankyrin repeat domain 11)
- SOD2 (superoxide dismutase 2)
- SRGAP1 (SLIT-ROBO Rho GTPase activating protein 1)
- DSPP (dentin sialophosphoprotein)
- COXFA4L3 (cytochrome c oxidase associated subunit FA4L3)
- RBBP6 (RB binding protein 6, ubiquitin ligase)
- NR4A1 (nuclear receptor subfamily 4 group A member 1)
- BMP6 (bone morphogenetic protein 6)
- FNDC3A (fibronectin type III domain containing 3A)
- TPT1 (tumor protein, translationally-controlled 1)
- CALM1 (calmodulin 1)
- BOD1L1 (biorientation of chromosomes in cell division 1 like 1)
- NHS (NHS actin remodeling regulator)
- SFPQ (splicing factor proline and glutamine rich)
- SIK3 (SIK family kinase 3)
- SIPA1L1 (signal induced proliferation associated 1 like 1)
- IFI6 (interferon alpha inducible protein 6)
- UBC (ubiquitin C)
- PLAUR (plasminogen activator, urokinase receptor)
- OXSR1 (oxidative stress responsive kinase 1)
- SHANK2 (SH3 and multiple ankyrin repeat domains 2)
- IMMP2L (inner mitochondrial membrane peptidase subunit 2)
- ATP2C2 (ATPase secretory pathway Ca2+ transporting 2)
- BLZF1 (basic leucine zipper nuclear factor 1)
- DSG2 (desmoglein 2)
- TRAPPC9 (trafficking protein particle complex subunit 9)
- CIB1 (calcium and integrin binding 1)
- NEDD4L (NEDD4 like E3 ubiquitin protein ligase)
- MSN (moesin)
- MYL12A (myosin light chain 12A)
- RPL19 (ribosomal protein L19)
- RPL34 (ribosomal protein L34)
- ACTN1 (actinin alpha 1)
- RPS19 (ribosomal protein S19)
- SRSF5 (serine and arginine rich splicing factor 5)
- VEGFC (vascular endothelial growth factor C)
- EIF4A1 (eukaryotic translation initiation factor 4A1)
- HMGA2 (high mobility group AT-hook 2)
- MYL6 (myosin light chain 6)
- ITPR2 (inositol 1,4,5-trisphosphate receptor type 2)
- KRT18 (keratin 18)
- ATP11A (ATPase phospholipid transporting 11A)
- EGR1 (early growth response 1)
- SLC38A2 (solute carrier family 38 member 2)
- VCL (vinculin)
- DCBLD2 (discoidin, CUB and LCCL domain containing 2)
- HNRNPA2B1 (heterogeneous nuclear ribonucleoprotein A2/B1)
- EPAS1 (endothelial PAS domain protein 1)

Decreased expression (100):
- ERO1A (endoplasmic reticulum oxidoreductase 1 alpha)
- EGFR (epidermal growth factor receptor)
- TXNRD1 (thioredoxin reductase 1)
- LRP1B (LDL receptor related protein 1B)
- AKR1C1 (aldo-keto reductase family 1 member C1)
- CAV1 (caveolin 1)
- PTGS2 (prostaglandin-endoperoxide synthase 2)
- HSP90B1 (heat shock protein 90 beta family member 1)
- FTH1 (ferritin heavy chain 1)
- TMEM165 (transmembrane protein 165)
- CST3 (cystatin C)
- PDIA3 (protein disulfide isomerase family A member 3)
- IGFBP3 (insulin like growth factor binding protein 3)
- GCLC (glutamate-cysteine ligase catalytic subunit)
- SCD (stearoyl-CoA desaturase)
- USP34 (ubiquitin specific peptidase 34)
- SLC38A1 (solute carrier family 38 member 1)
- SEMA4B (semaphorin 4B)
- TMTC2 (transmembrane O-mannosyltransferase targeting cadherins 2)
- FTL (ferritin light chain)
- KDM2A (lysine demethylase 2A)
- PHLDA1 (pleckstrin homology like domain family A member 1)
- CAPZA2 (capping actin protein of muscle Z-line subunit alpha 2)
- WASF2 (WASP family member 2)
- SLC7A11 (solute carrier family 7 member 11)
- SEC31A (SEC31 homolog A, COPII component)
- KCMF1 (potassium channel modulatory factor 1)
- RBPJ (recombination signal binding protein for immunoglobulin kappa J region)
- DNAJC3 (DnaJ heat shock protein family (Hsp40) member C3)
- BIRC3 (baculoviral IAP repeat containing 3)
- PTMA (prothymosin alpha)
- RAB1A (RAB1A, member RAS oncogene family)
- LDHA (lactate dehydrogenase A)
- RPS25 (ribosomal protein S25)
- FNDC3B (fibronectin type III domain containing 3B)
- GNPDA1 (glucosamine-6-phosphate deaminase 1)
- PPFIA1 (PPFI scaffold protein A1)
- BIRC6 (baculoviral IAP repeat containing 6)
- GPC6 (glypican 6)
- RAB7A (RAB7A, member RAS oncogene family)
- AGR2 (anterior gradient 2, protein disulphide isomerase family member)
- CAMTA1 (calmodulin binding transcription activator 1)
- P4HB (prolyl 4-hydroxylase subunit beta)
- TFG (trafficking from ER to golgi regulator)
- LIMCH1 (LIM and calponin homology domains 1)
- PKM (pyruvate kinase M1/2)
- CANX (calnexin)
- P4HA1 (prolyl 4-hydroxylase subunit alpha 1)
- ZMYM2 (zinc finger MYM-type containing 2)
- ZMYND8 (zinc finger MYND-type containing 8)
- SPCS2 (signal peptidase complex subunit 2)
- PATJ (PATJ crumbs cell polarity complex component)
- HDLBP (high density lipoprotein binding protein)
- CEACAM6 (CEA cell adhesion molecule 6)
- ARID2 (AT-rich interaction domain 2)
- CCND1 (cyclin D1)
- MON2 (MON2 regulator of endosome-to-Golgi trafficking)
- WDR45B (WD repeat domain 45B)
- FAM13A (family with sequence similarity 13 member A)
- SPAG9 (sperm associated antigen 9)
- ANKRD10 (ankyrin repeat domain 10)
- MYOF (myoferlin)
- PGK1 (phosphoglycerate kinase 1)
- ARHGAP32 (Rho GTPase activating protein 32)
- NAMPT (nicotinamide phosphoribosyltransferase)
- RPL35A (ribosomal protein L35a)
- NGLY1 (N-glycanase 1)
- SUCO (SUN domain containing ossification factor)
- KMT2E (lysine methyltransferase 2E (inactive))
- FNIP1 (folliculin interacting protein 1)
- VDAC1 (voltage dependent anion channel 1)
- RYBP (RING1 and YY1 binding protein)
- SQSTM1 (sequestosome 1)
- SMG1 (SMG1 nonsense mediated mRNA decay associated PI3K related kinase)
- ARID4B (AT-rich interaction domain 4B)
- ANKRD17 (ankyrin repeat domain 17)
- TNS3 (tensin 3)
- FHIP1A (FHF complex subunit HOOK interacting protein 1A)
- TPD52 (tumor protein D52)
- CTNNA1 (catenin alpha 1)
- SEPTIN2 (septin 2)
- GBE1 (1,4-alpha-glucan branching enzyme 1)
- SRP54 (signal recognition particle 54)
- RICTOR (RPTOR independent companion of MTOR complex 2)
- ZBTB20 (zinc finger and BTB domain containing 20)
- POLR2A (RNA polymerase II subunit A)
- ACTG1 (actin gamma 1)
- ANKHD1 (ankyrin repeat and KH domain containing 1)
- KRT7 (keratin 7)
- SLMAP (sarcolemma associated protein)
- NUP58 (nucleoporin 58)
- SEC24D (SEC24 homolog D, COPII component)
- SRRM2 (serine/arginine repetitive matrix 2)
- PCBP2 (poly(rC) binding protein 2)
- HILPDA (hypoxia inducible lipid droplet associated)
- HMGCS1 (3-hydroxy-3-methylglutaryl-CoA synthase 1)
- HSPA5 (heat shock protein family A (Hsp70) member 5)
- KDM3A (lysine demethylase 3A)
- ARFGEF2 (ARF guanine nucleotide exchange factor 2)
- AGO2 (argonaute RISC catalytic component 2)
